VIPR1 knockdown 96h HEPG2
Homo sapiens, Enrichr library L1000 Kinase and GPCR Perturbations

Set type: genes differentially expressed after knockdown, knockout, mutation or overexpression of the named gene
Resource: https://clue.io/

Up-regulated or higher (300):
ABCA5, ABCB11, ABCD1, ABCD4, ABHD6, ADGRE3, ADGRL1, ADH5, ADNP, AFF2, ALDOB, ALPI, AMELY, ANKS1B, ARHGAP32, ARHGAP5, ASCL3, ASIC3, ASPSCR1, ATG10, ATP8B1, ATRX, ATXN3L, AVPR2, AZIN1,
B3GALT5, BAZ2B, BBS9, BCKDHB, BDNF, BMP10, BTBD8, C17orf75, C2orf68, C8B, CA7, CAMK1G, CASP10, CCDC30, CDC37, CDK20, CDK2AP2, CEBPA, CEP152, CEP57, CFAP46, CFAP70, CHAT, CHRM3, CHRNA9,
CHRND, CORT, CPD, CPEB3, CTRC, CXCL12, CYP2C8, CYP2E1, DAGLA, DBF4B, DBT, DGUOK, DHRS12, DHX34, DIAPH2-AS1, DKFZP547G183, DLGAP2, DMC1, DNAH2, DNAJC28, DOP1B, DPF3, DRP2, DUSP21, DYM,
EFHC1, EIF4E, ELP5, F2, FAAH, FAM224A, FBN2, FCAR, FCGR1A, FFAR3, FGF21, FHL5, FLJ11292, FMNL1, FSD1, FSHR, GAP43, GC, GCK, GEMIN7, GGNBP2, GINS4, GLRA2, GLRA3, GMPR2,
GNL3L, GORASP2, GPLD1, GSTCD, GSTM4, GTF3C5, GTPBP1, H6PD, HAO1, HCN4, HDAC6, HLA-DRA, HMGB3, HOXC11, HOXD3, HPX, HRH4, HSD17B3, HSPH1, HUWE1, HYOU1, ICAM5, IFIT2, IFT54, IFT88,
IL3, IL33R, IMPG1, INHBE, INTS3, ITSN2, KCNIP1, KDM5A, KIF25-AS1, KLHL28, KLHL35, KNG1, L3MBTL1, LETM1, LHFPL6, LINS1, LOC100127886, LOC100130331, LOC100506571, LOC441204, LOC80054, LRRC23, LUZP2, LYRM9, LZTS1,
MAP2K4, MAT1A, MBOAT7, MCF2L-AS1, MEP1B, MIP, MRE11, MRFAP1L1, MRPS14, MTM1, MTMR3, MXD3, MYCBP, MYL5, MYO1F, MYO9B, NADSYN1, NCALD, NCAPH2, NCR2, NIPBL, NIPSNAP1, NPHS2, NPY2R, NR6A1,
NTRK3, NXF2, OLFM1, ONECUT1, OR10C1, OSM, PACRG, PAX1, PCCA, PCSK6, PDE11A, PDSS2, PENK, PHF14, PHF20, PITPNM3, PKP1, PLA2G1B, PLCH1, PMCHL1, PNLIPRP1, PNLIPRP2, POLH, POLR2J2, POU3F1,
PPFIA1, PPP1R9A, PPP4R4, PRDM14, PRKN, PRPF4, PSG7, PSTPIP2, PURA, RAD52, RALGDS, RANGAP1, RAPGEF2, RAPGEF4, RARS1, RBM48, RDH14, REST, RGS9, RNF111, RPL10A, RPL7, RPL9, RPS14, RPS3A,
SCGB1D1, SCGN, SCN11A, SCN8A, SEMA3D, SETDB1, SH2B2, SLC10A1, SLC12A4, SLC17A2, SLC17A4, SLC22A14, SLC22A3, SLC25A17, SLC5A5, SLCO1B1, SMIM8, SNRNP35, SP100, SPATA1, SRD5A3, SREK1, SSH3, SSTR4, ST13,
STIP1, STRADA, SULT2A1, TAPT1, TAS2R13, TAS2R9, TBC1D29P, TBL1X, TCEA1, TCF25, TERF1, THAP9, THRAP3, TIMM17B, TMEM8B, TRAV8-3, TRIM26, TRPM1, TSBP1, TTC19, TUBA4B, TXLNG, UBE2K, UNC45A, USP27X,
USP29, VAV2, VGLL3, WDR73, XIAP, YPEL5, YWHAH, YWHAH-AS1, ZBBX, ZC2HC1C, ZC3H4, ZER1, ZFHX4, ZFP2, ZIC4, ZNF160, ZNF214, ZNF33B, ZNF343, ZNF355P, ZNF668, ZNF695, ZNF770, ZNF771, ZNF839

Down-regulated or lower (300):
RND3, LGALS13, KAT6A, HHIPL2, AMN, UAP1, MAPK4, SEMA3G, TMCC2, CRHR2, AFF4, AARS1, NFATC2IP, YBX3, SH2D3A, JPT2, ADAM19, KIF1C, PSMG1, ITFG1, MRPL13, CD8A, S100A13, HEYL, ZSCAN32,
CASQ2, CT62, GIGYF2, KIAA0586, PSMB5, ENTR1, IHH, LUC7L3, BRPF1, POLG, TMEM222, SH3BGRL3, BNIP1, MAP7D1, MTHFS, DNAJC8, MIIP, EIF5, SUPT3H, CSF2, BPESC1, ZNF254, PPP1R12A, CXCR3, OGDHL,
TIMP1, ZBTB22, PPP1R15A, UCP3, FIS1, SSX7, NOS3, KCNQ2, TCF3, MET, PTPN11, ABCC10, NCLN, MIEF1, NEU2, BRD2, POU2F2, BUB3, TCHH, SLC2A1, TNMD, JPH2, ARVCF, MRC2, GTF3C3,
WDR77, ADGRD2, SCNN1G, FN1, APBA3, ATXN8OS, ZBED2, MRM1, LOC284244, USP10, C14ORF56, TMEM248, NOL8, CYP2C19, SNAPC2, MGC4859, TACC2, NKG7, PYCR1, VSTM4, GPR31, PFN1, TUBD1, SDC1, ZNF506,
CBLL1, NOC3L, EFEMP2, CDC123, TACSTD2, FAM171A1, UBR4, R3HCC1, KIFBP, COPS7B, FECH, LRP1, FAT1, SLC16A8, CD79A, EXTL1, DYNC1LI2, AKAP6, HPRT1, STX2, SIGLEC8, MAP1B, TUBA1A, NPPA, GRK1,
NPAS2, HTR1D, PHKG2, MECP2, ELL, SMAD9, ARPP19, GPR107, FNTB, ABI3BP, INSRR, CLDN4, GPR32, TRIB1, CCDC28B, C2CD2L, MAP4, ZNF35, PRKAG2, FOXN3-AS2, GZMH, PSMD1, TRAPPC10, ZNF385D, DYNC2I1,
APBA1, CYCS, HTR6, SLC35A1, KCNC2, TBX4, UPK3A, MED20, AVP, SMAGP, CACNA1G, PTDSS2, HMGB1, HCG26, DRD4, TSSC4, PXN, SPTBN4, INAVA, SHLD2, CFAP410, SYDE1, KSR1, FAM120A, GALNT10,
ANK1, PRSS22, SOX1, SLC6A2, GALK2, PVR, DUSP7, MADD, ZDHHC18, VILL, A4GALT, GNB1L, TRAPPC3, ASAP3, RASA3, THAP11, TCTN3, EDRF1, GNAS, HDAC5, MAFK, ELK4, NAGLU, CALCA, KPNA1,
SGF29, CABP2, LAMP2, DNM2, GNA11, PCNA, GALNT2, GLRA1, TRAP1, REXO4, OGG1, VPS16, RIPK2, SPHK1, HAUS7, JMJD6, TICAM1, POLM, IFNA5, GYPE, DNAJB12, AOC4P, GATA1, RPP30, PPP1R11,
STK38, MKRN2, HIP1R, KIF20B, CELF1, CCDC82, SHCBP1L, LOC100130741, RRBP1, ZNF202, LUC7L2, DNAJC24, CEMP1, NOP56, LHB, ZNF7, MTHFD1, RARB, MRPS18A, MTMR12, TRAF2, TIPIN, FGF6, GPATCH4, WDHD1,
HILPDA, INO80D, MYDGF, WNT8B, C13ORF41, APPBP2, EIF2AK2, APEX1, TNNT2, ARHGEF10L, KCTD2, TRDN, LOC92249, VPS13D, CRYBB3, RBMX2, HIVEP3, RBM12B-AS1, SHPK, IKBKE, EIF2B5, CCDC59, EXOSC9, MDFI, GRM8,
SLC30A5, OR1E1, ATR, ST3GAL2, SRCAP, KRT35, KCNC3, DDX39A, CERNA1, WNT16, CDC27, ENG, NENF, TUFM, PLAUR, ADSL, SPATA2, CYLC2, SETMAR, NCR1, NOL9, FAM182A, EIF2B2, GNAI3, DTX4
